# GPRC5B knockdown 96h MCF7

Organism: Homo sapiens
Source: Enrichr library L1000 Kinase and GPCR Perturbations
Set type: genes differentially expressed after knockdown, knockout, mutation or overexpression of the named gene
Resource: https://clue.io/

Up-regulated or higher (300):
TBC1D8B, SPATA1, SH3BP5, ATP10B, SIRPG, ALX1, EEF1A1, RPS18, COQ8A, RSRC2, HHIPL2, RPLP0, TRAPPC9, SNORA21, VPS53, DIDO1, CHST10, OR2F2, IL25, COPS4, TRADD, PFKFB1, PLS1, ASCL3, ACVR2A,
HOXC8, ZNF44, MOK, PDE6G, KDM5C, DKC1, FAAP24, ALX3, RPS15, RSF1, EIF4G1, SOCS1, ZNF324B, UBE3B, RYR3, PLXNB3, HSP90AB1, EDA, PDYN, HOXD9, UBQLN4, TRAP1, EOLA1, CHRNA10, CANT1,
H2BC12L, RPS24, DIS3, PRP4K, TMEM87A, PRPF40A, MAK16, SGCD, FCER1A, PAX7, TBC1D12, DRC4, OLIG2, ADCY9, PLA2G6, SRY, HELLS, CPNE3, RBM15B, KANK3, UBQLN2, RPL24, PLPPR2, ANAPC5, MED23,
TRPC2, FRAS1, PIGO, GDF5, NRSN2, BICDL1, DEF8, THBS3, PEMT, KLF12, FXR1, RPP40, FTO, CYLD, TMEM177, ADRB3, RRN3P1, KIAA0087, RPS13, C5, SLCO2A1, TMEM186, FMR1, MAU2, UGT2B15,
MYL6, HEY2, MTHFR, PARN, NRG2, POFUT1, LOC440792, TBC1D2B, CEP164, PPP3CC, ACTR1A, SHLD2, MRNIP, SRSF5, PANX1, LINC02249, LATS1, RPS15A, RMND1, RPS29, YJU2, KDM5A, PPP2R5A, ERGIC3, NPPA,
HACL2, GOLGB1, MRPL40, DSPP, GBX1, ST8SIA5, THOP1, ASXL1, WIZ, EIF3L, FIG4, ECSIT, WDR73, DISC1, KHDC4, CLNS1A, ZNRD2, CTLA4, SMAD2, LMX1B, UBTF, POLR3E, VGLL3, EIF4B, FGF7,
DBT, UVRAG, CEBPZ, LRRK1, HTR4, DSG2, AGPAT3, OR1F2P, EOLA2, DRD5, SSTR3, ZNF571, GCLC, LAGE3, ARHGEF4, PPWD1, GFM1, PRAMEF12, ADIPOR2, MAMLD1, B4GALT1, GSN-AS1, PITPNM3, HSPD1, DLEC1,
ZNF518A, CROCCP3, P2RX3, LAX1, MYO1D, OR10H2, ARMCX5, ENAH, DAXX, ENPP1, RIOK2, EIF2B3, RPL23A, SETDB1, CRTC1, THAP12, GPR4, ZIC4, CACFD1, RAB4A, RPL41, CLSPN, CHAT, FETUB, AKT2,
ATP5MC1, CPSF1, DAP3, RPS9, EEF2KMT, KLHL28, NDUFB5, SMARCA5, HCG4, SLC25A4, SPPL2B, SASH1, LINC00472, RRP12, CCDC90B, MRPL42, TMEM53, CEP290, SKIC8, GPR135, ATRX, KCNG1, CCNA1, B9D2, CCNT1,
RHOA, HS6ST1, IRX4, CMKLR2, RACK1, RFX1, RRP8, RGS11, PLAG1, EPM2A, FLT4, LOC441601, SLC52A1, GTF3C3, ARAP1, KATNA1, GPX5, RS1, CHRNB2, IQCK, UCHL3, FBL, KHDRBS2, HADHB, VAV3,
KRI1, SP140, MVK, TRPV5, ERI2, SAXO6, LRP2BP, PPP1R10, SLC1A4, IRAK4, ADORA1, SLC4A5, PCDHB1, TPH1, DEFA5, LOC100507619, TSPAN1, EPB41, NBR2, CRYAB, METAP1, AANAT, APC2, SDAD1, CD79B,
APOL5, RPS10, GADD45GIP1, PRKAB2, BMPR1A, KCNK13, CATSPERZ, ZNF516, UFC1, PAICS, KCNJ5, FLNB, FGF23, SNRK, TBL3, DCAF13, SIAH1, BAZ2A, CASP9, SIGLEC1, GPT, ZNF639, TNFRSF17, UGGT2, SCRG1

Down-regulated or lower (300):
SRRM1, KPNA3, VPS33A, FLII, COA1, AMACR, GCNT4, PCDHA5, HMGA1, SLC25A42, UCP3, FZR1, EDIL3, STEAP1B, SYT1, PFKFB4, KIR2DL1, BCAS1, OR7A17, ARAP3, NDUFA10, CALR, SHBG, MMRN1, RNF216,
KIAA0408, NKX6-1, PCNA, H2BC12, SMYD5, SLC25A24, SYNJ2, RAB3D, DYRK2, OGG1, ENSA, TMPRSS11E, UFM1, PRKD2, TMEM260, CXXC4, B3GALT5, MAPK7, DNM2, RB1, ARF6, HOXD12, IFNG, FGF18, ANKRD26,
CSNK1G1, TUBB1, CCDC82, LIMD1, CR1, THTPA, LRRC20, CHI3L2, RAB14, ZNF22, FLJ11292, UBE2M, MMP20, SDF2, GRM8, BTN3A2, PLXNB2, RTEL1, SRSF9, SUPT5H, ATP11A, PGRMC1, BNIP1, NFYB, TMEM248,
ESRRB, SLC1A7, GAPVD1, CYP1A1, GJD2, RNF6, DONSON, IFT122, CLN6, UBR4, TONSL, OR7E24, SPAG11B, CYP19A1, BMP6, MRPS34, CAVIN2, CALCB, MELTF, CD3G, FKBP1A, MAP3K9, ODF1, SCN9A, MMD,
IRF2BP1, TGFBR1, ETV4, PTPN21, PRDM16, C10orf88, PFKFB2, MTMR14, CLDN9, CPLX2, ZNF408, CDK19, LIPE, ELOVL4, STMN1, CYP2R1, RBPJL, DLX4, MTERF1, PALS2, NDUFB2, TMEM151B, LILRA5, TBR1, SLITRK2,
GPR45, BTN3A3, NDUFAF5, ATF2, EHMT2, GTF2H4, HABP4, TIMELESS, TPRA1, MALT1, THAP10, AVP, KCNJ14, ADRA1D, GRK6, IGFBP6, WDR62, RGS9, CHRM2, NFKBIA, ZFR2, ARPC4, TRGV5, IRS4, TLR4,
PTGDR, ICA1, PRRC2B, MTOR, MKKS, GPR173, BRD3, ACIN1, TADA2A, DERA, ACTN3, CBX2, SLC6A2, MORF4L1, IPO4, NDUFB11, ZNF154, SLC2A8, ITGB5, IARS2, CRYBG2, CHML, PCCB, CD80, CLASP1,
TOX4, PAIP2B, REXO4, CDC25A, LYPLA2P1, DAB2, KIF25-AS1, LCAT, MBOAT7, TNP2, MSH3, PCDHGA11, GPX3, KCMF1, CTAGE11P, TREH, COA4, FABP7, GNG10, LCE2B, ABCB8, PLPBP, SQSTM1, BICD2, KCNJ4,
NFKBIE, ADAP1, SUZ12, QSOX1, CLTC, DMPK, KCNC2, SESN1, RNPS1, E2F6, TNR, COMMD4, MPPED1, PLD1, SZRD1, RIMS3, PSORS1C1, POMT1, PFN1, TECR, TRIM38, CNTNAP3B, GP1BA, MRPS2, CARF,
NUS1P3, RANGAP1, SLC4A2, LPAR2, RPN1, B3GALT2, HTR1D, GABRB1, GTF2H1, GJC1, ADD1, PHF2, GFOD2, AMDHD2, CDC42, LIMK1, PIAS4, CPNE6, TIPIN, ACOT8, SHH, TCP11, GMNN, SIRPB1, TSPOAP1,
ST6GAL1, TNP1, TCEAL4, ASB1, OR7E19P, GATA3, SURF2, TMSB10, IL37, CACNB3, ILK, LIPC, SPCS3, GNPDA1, NEUROD6, FRMD4B, GRK5, KHSRP, F2RL3, ST8SIA2, LMTK1, PLEC, ANTXR1, FANCG, ZNF771,
PCMT1, ADARB1, SMG7, MEFV, AMOT, RNF141, GRIN2D, TBL2, NKG7, SP1, RETREG1, UBE2D1, FOXP3, SRM, BTN2A3P, ZNF281, SSBP3, STX3, NRBP1, RAD9A, KCNS1, SYN3, SSNA1, SORBS2, ADAM30
